AB-87-KC82_0.1uM
Homo sapiens, Harmonizome dataset NIBR DRUG-seq U2OS MoA Box Gene Expression Profiles

Dose=0.1uM, 4-(4-Methylphenoxy)-2-phenylthieno[3,2-d]pyrimidine, Prostanoid EP4 Agonists targeting PTGER4 (Novartis, 2768262)

Link: https://pubchem.ncbi.nlm.nih.gov/compound/2768262
Set type: drug perturbation
Association: gene-drug perturbation associations by differential expression of gene following drug perturbation
Measurement: gene expression by RNA-seq

Increased expression (3):
- PXMP2 (peroxisomal membrane protein 2)
- ZMPSTE24 (zinc metallopeptidase STE24)
- SELENOW (selenoprotein W)

Decreased expression (1):
- RPL32 (ribosomal protein L32)
